FOXO1 (DataSet_01_322)
Homo sapiens, KnockTF

Method: differential expression after knockdown or knockout of a transcription factor or cofactor; direction is not given

Most changed genes, in the source's order (500):
CCNE2, CDC6, FAM111B, PTPRC, BRIP1, DEPDC1, CLSPN, SPP1, ESCO2, EMP2, PCLAF, MAD2L1, HMMR, MKI67, LIMK1, RAD51AP1, NCAPG, RRM2, ATAD2, SPC25, E2F8, WDR76, TPCN1, NDC80, ORC1,
ARHGAP11A, ASPM, TTK, TYMS, PLEKHA1, MCM10, BRCA2, WDHD1, FNBP1L, C18orf54, MELK, BUB1, RAD51, ANXA2, SMC4, CENPF, GINS2, H2AC14, ASF1B, CHAF1B, EXO1, LMNB1, ANLN, PBK, KNL1,
NCAPG2, DLGAP5, CDK1, CKAP2L, TLR10, CD37, NCAPH, FSTL4, DIAPH3, FANCI, CHEK1, TOP2A, SKA3, CCNA2, HJURP, E2F7, KIF18A, MT2A, MCM4, CDC7, BLM, STIL, FOXM1, LILRB2, CENPN,
RTKN2, ZNF367, H2AZ1, GINS1, DPYSL2, NUSAP1, DDHD2, MYBL2, MND1, NUCB2, QSOX2, YWHAE, ATP4B, DHFR, PLXNB2, EYA4, ETV5, TCF19, ATAD5, NEIL3, UBE2T, NCAPD2, SERTAD2, CDC45, CD22,
DSCC1, KIF14, SPTLC3, FBXO5, PHLDB2, CEP55, MAPK6, DTL, BRCA1, S100A10, CENPK, SMYD2, LRRCC1, NUF2, POLE2, TPX2, GGH, EDEM1, RACGAP1, APBA1, NEMP1, KIF23, MAP1B, CCNB2, BUB1B,
TK1, XAF1, RRM1, TERF1, MBNL3, XRCC2, NR3C1, DEPDC1B, RFC4, SELENOI, SGO1, CEP135, MTBP, ZNF93, APOBEC3B, CDCA5, MCM6, CTNNAL1, ZWILCH, GMNN, CD72, CD180, ANKRD28, MYBL1, PRC1,
MT1H, SYNE2, FANCD2, ORC6, AURKB, KIF2C, CIT, FIBP, CCDC15, RIPOR2, C5orf34, SGO2, ESPL1, NTAN1, NEIL1, KNTC1, PANX1, RBL1, FAN1, IFT25, EMILIN2, SKA1, CDKN3, DNA2, ELOVL2,
DSN1, MCM7, AS3MT, CDCA8, POLQ, IL21R, HSP90AA6P, PCNA, CDT1, MAP1LC3B, PIK3C2B, KIF20B, GJC1, TMT1A, YWHAH, CDCA2, SNORA20, CNR1, ENPP2, IQGAP3, MIR15A, TLE4, FADS1, DAD1, HSH2D,
SEPTIN1, CIP2A, MNS1, NCF4, CBX6, CTH, UBR7, TGFBR1, NUDT21, TXNDC12, MCM5, RMND5A, LEF1, SNORA10, UBR3, TUBA1A, NET1, ZNF644, TSPAN8, PHLDA1, SCARNA6, CENPL, MMD, CEP78, PRR11,
GTSE1, PGM2L1, PITPNM2, RGMB, KIFC1, DCK, ADORA2A, KIT, KLHL5, ARHGAP11B, MCUB, CENPA, CD200R1, BMPR2, FIRRM, KLHL14, PTTG1, DONSON, NUP58, ARL13B, CDC25B, LGALS1, SAMHD1, CDC20, ABCG2,
C1orf21, LSM3, TIMELESS, TNFSF10, NOL11, POLA1, FCER2, RUMY2, SASS6, MGAT4A, TLR9, REEP3, CILK1, H3C8, RAG1, TRIP13, PITPNB, ANP32E, MCM2, C16orf54, PSAT1, MASTL, ZC3H6, POLA2, DEPP1,
MINDY2, EEIG2, CD55, GLCCI1, AKR1C2, MAN1A1, FAM169A, ABHD3, H2BC14, SPAG5, CENPO, GPATCH1, NPPA, MT1F, MAST3, CYBA, RGS13, CKAP2, TMEM119, RC3H2, TFDP1, CANX, ATL3, CPNE2, ARL2,
ZC3H11A, UGP2, TRMT1, TUBA1B, RALA, POLD3, ZNF581, LBR, GPN1, RFC1, RAD17, PGAM1, EZH2, CEP192, CENPW, RASAL3, TBX18, EFEMP1, PREX1, FRMD4B, SNORA21, SNORA65, TM7SF2, HASPIN, B4GALT1,
GNAI1, PNPLA7, USP20, RANBP9, CCNE1, MKNK2, SLC26A10P, RGS16, CYRIA, RAB27A, ITGB3BP, DDX46, RNU12, RFC3, FAM43A, TTL, P2RX1, MCF2L2, GPD2, ZMYM1, HS6ST1, SKA2, ATP6V1B2, PFDN4, PYROXD1,
FAM3C, TACC3, TUBG1, SNORA49, CLIP2, RMI1, RP2, DUSP6, ASS1, SNORD15A, SKIC8, MAPK8IP3, PTCRA, NFIB, DCLRE1B, TP53I11, SLC16A6, NRIP1, WDFY4, MANEA, HVCN1, UHMK1, RFC5, SLC1A4, GPSM2,
ZNG1A, H3C2, HMGB2, PHGDH, H2BC10, TMEM63C, ARL6IP6, SNORA23, RNASE6, LZIC, BARD1, BEST3, ZNF443, SNORD38A, ZBTB20, SNORA62, TRABD, PDXDC1, EEF2K, GPR132, FIGNL1, SMC3, IKZF3, RAB8B, SLC75A1,
IFT57, TUBA1C, DNMT1, ARF3, TRAF6, TMEM106C, ZNF385A, FAM111A, NCAPD3, CDC27, RAD54L, ACY3, NR2F6, SNORD80, EHD4, IDH2, TNFSF9, SWAP70, CCND3, TRPM2, ST6GALNAC6, PHLDA3, TMEM87A, CALML6, GRAP,
GCNT1, CTDSPL, ISM1, FEN1, DCUN1D1, CTNS, ELK3, PALMD, EDA2R, CHST11, BCL7A, VPS26B, SLAMF1, CORO1A, FERRY3, RAP2A, SBDS, ACBD7, SACK1G, TAOK3, TMEM229B, PHF19, MAP4K1, ACSS1, TMPO,
MGMT, CEP97, DENND11, ZEB2, RAB15, SNORD48, RYK, ATG10, WDR81, DNAI3, NSD2, ADAM10, CDKN1A, IPO9, LINC02249, KMO, RAD18, CACNB2, PAN3, CDC25C, FERMT2, SPI1, NRSN2, SNORA71A, HNRNPA1,
OR6B2, RCN1, GLRX, CEP152, PRSS12, MRPL35, CAMKK1, GRINA, VBP1, RAB37, MIDN, SNORA64, MSH5, ZC3H12B, TCEAL9, MIR425, RNF220, RBM38, SH2D4B, SMAD7, MCM8, CUL2, SNORD15B, CREG1, ABCC1
